Downregulation Lats Kinases Alters GSE74493 3
Homo sapiens, Enrichr library RNAseq Automatic GEO Signatures Human

Study: GSE74493
Set type: genes differentially expressed between conditions of a GEO RNA-seq study

Up-regulated or higher (250):
OSGEPL1, TICRR, KIF24, DONSON, TERF1, LYPD1, OAS3, AC090945.1, PLA2G4A, FBF1, RAD54B, ZWILCH, NCAPD2, LA16C-306E5.2, BMP6, ODF2, NDUFC2, HSPA1A, WEE1, FANCE, KHK, TEDC2, FGFBP3, RRM2, GLB1L2,
IFT122, ARHGEF4, PCDHGC3, FNIP2, KIF22, BDH1, CDC45, EZH2, NCAPG2, CDC6, MARS1, PPM1L, COL12A1, FAM184A, KIF20A, SHCBP1, CCNB2, CA2, MUTYH, FOXRED2, CGN, NUP155, CDKN2C, ENTR1, ORC1,
POLQ, CD83, HNRNPA3P6, WDHD1, COQ2, CYP4F12, PDGFD, GK, CCNE2, PEMT, TMEM231, CCHCR1, PSRC1, RAPGEFL1, CNTNAP2, IRX5, POLD3, CMTM4, HSD17B6, CYB5R5, CTC-454I21.3, CELSR2, PIM3, CDAN1, DHFR,
ANLN, NDC80, UBE2T, IRX3, GCAT, ZNF227, ATAD2, RBBP7, SPON2, ANKEF1, PARP2, FBXO36, TRERF1, SPAG5, MEST, LYN, SEPTIN7P2, MASTL, COL4A2, SAXO4, TENM3, USP21, TMEM171, DHRS13, CDCA2,
POLE2, MAFB, NUP188, KLF9, KLF15, ZNF230, NFE2L3, HAUS5, SMOX, HIKESHI, SDR16C5, CHAF1B, NRM, BLM, CPE, PRR15, TEX30, FDXACB1, RFC4, CDCA3, GUCY1B1, NCAPG, KIF18B, PTGS1, SGO2,
LRRCC1, ST14, PER2, MMP16, DDX12P, BCL2L11, SAPCD2, KBTBD6, CEP192, CDK5RAP2, OSBP2, AC004381.6, WDR76, MYB, TRIB2, RASSF5, QRFPR, SH3RF2, LY6E, RADX, ANP32E, SLC68A1, MAPRE2, GJB2, MKI67,
ALG10, FANCA, RFC3, THEM6, CDKN3, SLCO4A1, POLR1C, PLAUR, CTD-2550O8.5, FAM111A, PIR, NCAPH2, NDUFC2-KCTD14, CHTF18, BIRC3, LMNB1, FOXM1, HADH, ANKRD34A, E2F1, TONSL, GSDMD, KCNG1, PDXP, PKMYT1,
SLC6A6, NUSAP1, IDH1, SLC6A9, LIN9, WNT10A, TLCD1, LBR, CRIP3, ATP6V0E2, RIMOC1, PHACTR3, TIMELESS, LIPE, ZMIZ2, SPTLC3, ALDOC, RGMA, RP11-474G23.1, H1-10, MCM10, ESCO2, HS3ST1, NFIA, HPSE,
SNN, PCOLCE2, FAT2, SLC25A10, CDH24, PFAS, E2F2, CYBRD1, CIT, FAM3C, PXK, HMGB2, GEMIN2, CASTOR1, CDC25C, A4GALT, CNTRL, TGFBR3, DTYMK, TACC1, AGPAT5, DGKD, PEG10, ADGRL1, SCLY,
POLA1, TLR5, CR2, POC1B, DNA2, CNTNAP1, TMEM209, ZNF615, TAF5, RASEF, E2F8, POLR2A, BRCA1, XRCC3, KIF2C, H1-0, SRD5A3, BUD23, TACC3, PTTG1, CHIC1, SEMA6B, PTGFRN, WDR90, ASB13

Down-regulated or lower (250):
AAGAB, ABCA12, ACVR1, ADAM19, ADGRF4, AHNAK2, AKAP12, AKIRIN1, AKT3, ANGPTL4, ANKRD65, AOX1, AP1G1, APH1B, APOBEC3C, ARF3, ARHGAP12, ARHGEF3, ARRDC4, ATP6AP2, ATP6V0A4, ATP6V1C1, ATP6V1D, B3GNT2, BHLHE40,
BP-21264C1.1, BTBD19, BTG2, C1D, C1orf74, C4B, CA12, CASP7, CC2D1B, CCBE1, CCDC51, CCDC71L, CCDC80, CCN1, CCN2, CCNG1, CCNG2, CD164, CDKN1A, CERS6, CH507-9B2.4, CHRNA9, CHST11, CHST2, CLDN1,
CMPK1, CMTM6, COL27A1, COMMD6, COPS8, CS, CSGALNACT2, CSMD3, CUL7, CYP26B1, CYP4F2, DAAM1, DCBLD2, DDB2, DENND6A, DGCR2, DUSP1, EAF1, EDA2R, EDN1, EGR1, EID1, ELFN2, ELOVL7, EOGT,
ERH, FADS3, FERMT2, FN1, FRMD6, GASK1B, GCNT4, GDF15, GHITM, GMPR2, GPRC5A, GPX3, GRAMD2B, GRB2, H4C14, HBEGF, HES2, HNRNPA1P33, HYI, IDUA, IL32, IL6R, INKA2, INPP5D, INSC,
ITGB1P1, JAG2, JPT1, JUN, KATNAL1, KCTD11, KITLG, KLF10, KLF7, KLHL8, LAMA1, LAMA3, LAMB3, LEPROTL1, LIMA1, LPGAT1, LPIN3, LRP10, LRRC58, MAGED2, MAK16, MAMDC4, MAP1LC3B, MAPK15, MARVELD2,
MATN3, MDM2, MGLL, MIGA1, MRGPRX3, MT1E, MTMR14, MXD1, MXD4, MYBPHL, MYCBP, MYL9, MZF1, NADK2, NADSYN1, NANP, NCOA3, NLRP1, NTAN1, NUAK1, OCRL, OPTN, OSBPL8, OTUD1, PACSIN2,
PALM2AKAP2, PANK3, PCDHA12, PDCD10, PDCD7, PGF, PHAX, PHPT1, PLA2G12A, PLAU, PLCD3, PLCH2, PLD5, PLIN4, PLK2, PLXNA3, PLXNB3, PNPLA8, PPP1CB, PSTPIP2, PTAFR, PTX3, RAB21, RABEP1, RAET1E,
RAPGEF3, RASA1, RASSF3, RASSF8, RBX1, RGS12, RGS2, RIOK3, RNASE7, RP11-611O2.3, RPRD1A, RPS27L, RRM2B, RUFY3, S100A3, SAT1, SCD5, SDC4, SEC14L2, SEPTIN5, SERINC3, SERPINE1, SESN1, SESN2, SFXN1,
SLC16A2, SLC30A9, SLC35B4, SLC35E1, SLC39A9, SLC44A5, SNX7, SOD2, SPAG1, SPATA18, STAT3, STK39, STMN1, SYNPO, TAGLN, TBC1D9, TGFA, TGM2, TGOLN2, THBS1, THSD1, TIGAR, TM7SF3, TMC6, TMEM250,
TMEM265, TMEM40, TMEM41B, TMEM44, TMEM87A, TMEM9B, TMSB4X, TNFRSF10D, TP53, TP53INP1, TPRG1L, TREM2, TRIML2, TRIQK, TUBA1A, UBXN8, UGP2, USP35, VDAC1, VGLL3, VPS4B, YPEL5, ZFP36L2, ZFYVE9, ZMAT3
